Organism: Homo sapiens
Source: Enrichr library LINCS L1000 CRISPR KO Consensus Sigs
Set type: genes differentially expressed after knockdown, knockout, mutation or overexpression of the named gene
Resource: https://maayanlab.cloud/sigcom-lincs/#/Download

Up-regulated or higher (244):
ABCG1, ACKR3, ACTB, ACTN4, ADA2, ADH1C, ADIRF, ALB, AMOTL2, ANOS1, ANPEP, ARG2, ARHGDIB, ARNT2, ASS1, ATF3, BCAM, BCL2L2, BMP2, BRD2, BRD4, BSG, BST2, BTBD3, C1QA,
C1QB, CA2, CACNA2D2, CARD10, CBS, CCN1, CCN2, CD14, CD163, CD53, CD55, CD9, CD93, CDH1, CDH5, CDKN1A, CERS2, CHP1, CLCA4, CLDN7, CLEC3B, CLIC5, CLU, COL3A1, CP,
CPE, CPM, CRABP2, CRK, CSF1R, CSRP2, CTSS, CXCL10, CXCL9, CYC1, CYP2A6, CYP2J2, CYP4B1, DDX21, DDX3Y, DEPP1, DHRS2, DSE, EEF1A2, EFNA1, EHD4, EIF5, EIF5B, EMP1, EPS8L2,
EXT1, EZR, F13A1, FBXL12, FCGR2A, FGF9, FGFR2, FKBP4, FOLR1, FSCN1, FUT1, FZD5, GAB2, GBP1, GBP2, GDE1, GIMAP6, GNAI2, GPR37, GRAMD2B, GRB7, GSTA1, HLA-DQA1, HLA-DQB1, HOXB2,
HSD11B2, ID1, ID3, IDO1, IFITM1, IFITM2, IFITM3, IGFBP2, IL15RA, IL32, INHBB, INSR, IRAK1, ITGB2, KDM5D, KLF6, KLF7, KRT18, KRT8, LAMB3, LAMP1, LAMP3, LAP3, LMNA, LPL,
LRRFIP1, MAGEA3, MAGEA6, MAN2A1, MCF2L, MDFIC, MECOM, MEST, MET, MFAP2, MGLL, MMP10, MMP2, MPPED2, MS4A4A, MT1E, MT1F, MT1G, MT1H, MT1HL1, MT1X, MT2A, NDUFS2, NFE2L1, NFKBIE,
NID1, NIT1, OBSL1, OLR1, ORC1, OXA1L, PCDH17, PCK1, PCK2, PCSK6, PEA15, PEG10, PELI1, PFDN2, PFKFB3, PGBD5, PHLDA1, PLD3, PLK1, PLXND1, PODXL, PRSS23, PTGER4, PTPRC, PTTG1IP,
PVALB, PXDN, RAD23A, RFTN1, RGCC, RHOBTB3, RIMS3, RNASE1, RND3, RPS4Y1, RTN2, RUNX3, S100A14, SAMSN1, SDC2, SDC4, SEC14L1, SELENBP1, SERPINB9, SERPING1, SH3BGRL3, SH3BP4, SHC1, SIK1, SIRT3,
SLC14A1, SLC20A1, SLC38A1, SLC43A3, SLC6A8, SOWAHC, SOX11, SPON1, SPP1, SST, STEAP3, SUPV3L1, TAGLN, TAP1, TCIM, TCTA, TESK1, TFF3, TGFB1, TICAM1, TMBIM6, TMEM176A, TMEM176B, TMPRSS3, TMSB15A,
TMT1A, TNNT1, TOR4A, TOX, TPBG, TPPP3, TRIP6, TSPAN12, TUBB2B, TUBB3, UCP2, VSIG4, VWF, WASF2, XPO7, YES1, YTHDF1, ZBED2, ZYX

Down-regulated or lower (243):
ABHD14A ACTR6 ADD3 ADI1 ADO AFF1 AGA AGL AKR1B10 ALDH1A3 AMDHD2 ANP32E ANXA6 APOD AR ARG1 AZU1 BAG2 BCL11B BCL2A1 BIN1 BMI1 BTBD1 BUB3 C1GALT1
CALML5 CAMLG CAMP CASP10 CCNB1 CCNG1 CCNI CD48 CDCA4 CENPU CETN2 CGRRF1 CKS2 CLC CLINT1 CMPK1 CNN1 CNTN1 COL11A1 COL4A5 COMMD3 COPS4 CRELD2 CRISP3 CRYM
CST7 CSTA CTSG CTSK CXCL1 CXCL5 CXCL8 CYP1B1 DEFA4 DEGS1 DES DIMT1 DIPK1A DKK1 DMBT1 DMTF1 DPEP1 DTL DUOX2 EAPP ECHDC2 EFR3A EIF4B ELANE ENC1
EXTL2 F5 FAM162A FCN1 FGR FOXC1 G3BP2 GATA6 GCA GLA GOLGA8H GPRASP1 GREB1 GYG1 HAS2 HBB HMGB2 HOXC6 HS3ST1 IFT25 IGLL1 IKBKE IL6ST INTS6 KCNJ16
KDELR3 KLF2 KLHL21 KLK11 KLK2 KLK3 KRCC1 KRT15 KYNU LCN2 LONP2 LTF LXN LYRM1 LYZ MAD2L1 MAGED1 MATN2 MEIS2 MGAM MLPH MMP7 MORF4L1 MPO MS4A1
MSMB MSRB2 MYBL1 NELL2 NID2 NKX3-1 NME4 NOTCH2NLA NPRL2 NR0B1 NSA2 NSL1 NTS NUDT11 NUSAP1 OAS1 OAT OGA OLFM4 OSBPL8 P4HA1 PAPPA PCNA PCP4 PDZK1IP1
PDZRN3 PF4 PGLYRP1 PHF11 PHTF2 PIK3R1 PIP PJA2 PLN PLOD2 PPA2 PPBP PPFIBP1 PPP3CA PPP3CB PRG2 PRKACB PRKD1 PSPH PTBP2 PTPRCAP PYCARD QPCT R3HDM2 RACGAP1
RAMP1 RARRES1 RETN RGS2 RGS4 RNASE2 RNASE3 ROBO1 RPL36 RPS17 RPS25 RRAGD RRM2 RUFY3 S100A12 S100A7 S100A9 S100P SAR1A SAR1B SCG5 SCYL3 SEC31A SERINC5 SFRP1
SH3BGRL SH3YL1 SLC22A3 SLC30A5 SLC44A4 SMC1A SNX3 SORD SPOCK1 SRPX STEAP1 STK10 SUCO SVIL TCF7 TCN1 TENT5C TESC TM4SF20 TM4SF4 TMC5 TMEM106B TMX4 TNFAIP8 TNIK
TSLIG3A TSNAX TSPYL5 TXNDC9 TYRP1 UBE2E1 VLDLR VPS13A VRK1 WASHC3 WASHC4 WIPF1 WNT5A YPEL5 ZBTB20 ZDHHC17 ZMYM2 ZNF84

Gene set: PELO
